Organism: Homo sapiens
Source: Harmonizome dataset CMAP Signatures of Differentially Expressed Genes for Small Molecules
Set type: small molecule perturbation
Association: gene-small molecule associations by differential expression of gene following small molecule perturbation
Measurement: gene expression by microarray

Increased expression (100):
- IL12RB1 (interleukin 12 receptor subunit beta 1)
- SLC7A8 (solute carrier family 7 member 8)
- ANGPTL2 (angiopoietin like 2)
- MATN1 (matrilin 1)
- ZZEF1 (zinc finger ZZ-type and EF-hand domain containing 1)
- TMCC2 (transmembrane and coiled-coil domain family 2)
- CEP104 (centrosomal protein 104)
- TRPV6 (transient receptor potential cation channel subfamily V member 6)
- CRYBG3 (crystallin beta-gamma domain containing 3)
- CLDN1 (claudin 1)
- DNMT3A (DNA methyltransferase 3 alpha)
- PHLDB1 (pleckstrin homology like domain family B member 1)
- DYNC2LI1 (dynein cytoplasmic 2 light intermediate chain 1)
- IRF6 (interferon regulatory factor 6)
- ALG12 (ALG12 alpha-1,6-mannosyltransferase)
- COX6A2 (cytochrome c oxidase subunit 6A2)
- CUL4B (cullin 4B)
- APOC1 (apolipoprotein C1)
- PPFIA3 (PPFI scaffold protein A3)
- PPP5C (protein phosphatase 5 catalytic subunit)
- ERN1 (endoplasmic reticulum to nucleus signaling 1)
- ALDH3B1 (aldehyde dehydrogenase 3 family member B1)
- INPP5B (inositol polyphosphate-5-phosphatase B)
- ATAD5 (ATPase family AAA domain containing 5)
- CNPY4 (canopy FGF signaling regulator 4)
- H2AC14 (H2A clustered histone 14)
- GUSBP3 (GUSB pseudogene 3)
- TBC1D22A (TBC1 domain family member 22A)
- GLRX (glutaredoxin)
- IFT38 (intraflagellar transport 38)
- NR4A2 (nuclear receptor subfamily 4 group A member 2)
- GTPBP4 (GTP binding protein 4)
- WIPI1 (WD repeat domain, phosphoinositide interacting 1)
- SEMA3B (semaphorin 3B)
- MSR1 (macrophage scavenger receptor 1)
- AKR1C2 (aldo-keto reductase family 1 member C2)
- GLG1 (golgi glycoprotein 1)
- RCN3 (reticulocalbin 3)
- ADAM17 (ADAM metallopeptidase domain 17)
- SLC34A2 (solute carrier family 34 member 2)
- TCTA (T cell leukemia translocation altered)
- TRAK1 (trafficking kinesin protein 1)
- NKX3-1 (NK3 homeobox 1)
- HS3ST3A1 (heparan sulfate-glucosamine 3-sulfotransferase 3A1)
- HLA-DQB1 (major histocompatibility complex, class II, DQ beta 1)
- AURKA (aurora kinase A)
- KCTD7 (potassium channel tetramerization domain containing 7)
- BIN1 (bridging integrator 1)
- GPR176 (G protein-coupled receptor 176)
- ZNF767P (zinc finger family member 767, pseudogene)
- IL2 (interleukin 2)
- SLC22A7 (solute carrier family 22 member 7)
- LRP2 (LDL receptor related protein 2)
- GPATCH2L (G-patch domain containing 2 like)
- PRF1 (perforin 1)
- PDE4DIP (phosphodiesterase 4D interacting protein)
- SOWAHC (sosondowah ankyrin repeat domain family member C)
- ACTG2 (actin gamma 2, smooth muscle)
- ADCY1 (adenylate cyclase 1)
- EXOC7 (exocyst complex component 7)
- BCL6 (BCL6 transcription repressor)
- FLT4 (fms related receptor tyrosine kinase 4)
- MFGE8 (milk fat globule EGF and factor V/VIII domain containing)
- SLC35A2 (solute carrier family 35 member A2)
- PPP2R3A (protein phosphatase 2 regulatory subunit B''alpha)
- CKMT2 (creatine kinase, mitochondrial 2)
- OAS2 (2'-5'-oligoadenylate synthetase 2)
- SLC15A2 (solute carrier family 15 member 2)
- PIGN (phosphatidylinositol glycan anchor biosynthesis class N)
- NPHP4 (nephrocystin 4)
- SLC11A1 (solute carrier family 11 member 1)
- ALDH3B2 (aldehyde dehydrogenase 3 family member B2)
- NOVA2 (NOVA alternative splicing regulator 2)
- WDR91 (WD repeat domain 91)
- LAMP1 (lysosome associated membrane protein 1)
- TFF2 (trefoil factor 2)
- IZUMO4 (IZUMO family member 4)
- TJAP1 (tight junction associated protein 1)
- ZFPL1 (zinc finger protein like 1)
- VPS33A (VPS33A core subunit of CORVET and HOPS complexes)
- F2R (coagulation factor II thrombin receptor)
- TMEM161A (transmembrane protein 161A)
- BTG2 (BTG anti-proliferation factor 2)
- COL1A1 (collagen type I alpha 1 chain)
- MATK (megakaryocyte-associated tyrosine kinase)
- AGPAT2 (1-acylglycerol-3-phosphate O-acyltransferase 2)
- SARM1 (sterile alpha and TIR motif containing 1)
- ZFP30 (ZFP30 zinc finger protein)
- FAM110B (family with sequence similarity 110 member B)
- GID4 (GID complex subunit 4 homolog)
- GABPA (GA binding protein transcription factor subunit alpha)
- WWTR1 (WW domain containing transcription regulator 1)
- INPP4A (inositol polyphosphate-4-phosphatase type I A)
- ZNF701 (zinc finger protein 701)
- SUGP1 (SURP and G-patch domain containing 1)
- H2AC18 (H2A clustered histone 18)
- ARFGEF2 (ARF guanine nucleotide exchange factor 2)
- PLCH1 (phospholipase C eta 1)
- RNF24 (ring finger protein 24)
- MED16 (mediator complex subunit 16)

Decreased expression (98):
ANKEF1, ANKRD28, AP3M2, APPL2, ARHGAP17, ARHGEF16, ARID3A, ATP13A2, BATF, CAPG, CASP3, CCNJ, CDK9, CILK1, CLK1, COQ6, CORO2A, CWF19L1, DDIT3, DDX31, DENND4C, DNASE1L1, EDEM1, EEF2KMT, EFHD2,
FKBP10, GALNT14, GDAP2, GNPDA1, GPBP1L1, HECTD3, HELZ, HMGB3, IGFBP2, ITGA5, JADE1, KCNMB3, KCNN4, KIF3B, KPTN, LRRC49, LYPD3, METTL2B, MICALL2, MINDY1, MORC3, MUTYH, MYO9A, NABP2, NALF2,
NES, NT5C, NUDT13, OSGEPL1, PC, PCSK7, PCYT2, PDGFRL, PLEKHO1, POLH, POMZP3, POP1, POTEKP, PRMT7, PRR3, RAB17, RAB23, RAD54L2, RBM42, RBM4B, RHBDF2, RHPN1-AS1, RIBC2, RNF113A, RNF146,
RPS6KB2, SARS2, SCML1, SEMA4D, SIGIRR, SKA1, SLC25A20, SLC27A5, SLC29A3, SLC2A10, SLC9A1, STRN4, TAF15, TBL1XR1, THUMPD2, TNKS2, TPST2, TRAPPC13, TRIM66, TSPAN15, UBXN6, VPS39, ZFHX3

Set: dihydrostreptomycin-6228
